Organism: Rattus norvegicus
Source: Enrichr library TG GATES 2020
Set type: genes differentially expressed in rat or human cells and tissues after a compound
Resource: https://toxico.nibiohn.go.jp/english/

Genes (264):
Eci1, Nusap1, Map7d1, Dennd2a, Fbxo46, Psma7, Depdc1, Rtn4, Cyp3a23-3a1, Fabp7, Slc4a4, Fcnb, Adora2b, Dio1, Slc22a8, Por, Cpt2, Polg, Ca3, Smc2, Cdkn3, Cabcoco1, Enc1, Col6a3, Dusp1,
Aspm, Aig1, Syf2, Tstd3, Poteml2, Pclaf, Ppp2r1b, Gadd45b, Adamtsl4, Hadhb, Lrp3, Tsc22d1, Ocln, Trim59, Ccnb2, Ube2c, Hnrnpu, Pdcl3, Stk24, Hyal3, Gpt2, Mtmr7, Cdca3, Adck5, Pank1,
Retreg1, Cux2, LOC501038, Arl6ip1, Abhd15, Sptssa, Ttc38, Prelid2, Dlgap5, Top2a, Ca1, Afp, Tmem64, Crybg2, Ptgis, Fabp5, Ap1s2, Coq5, Cyp4a1, Dguok, RT1-CE16, Rab27a, Xdh, Slc17a4, Trim5,
Sorl1, Mup4l1, Defa5, Cdc20, Vwa8, Hsd11b1, Bbs2, Tgfa, Sectm1b, Gnat3, Cyp4a3, Abcg8, H6pd, Pde7a, Crem, Cdc25b, Serpina7, Timm10b, Snx21, Tcf19, Acot1, Dab1, Acaa2, Ccnb1, Nnmt,
Aco1, Otub2, Simc1, PRSS43, Hmmr, Rab30, Hbb-b1, Gpd1l, Neurl3, R3hdm2, Cacna2d3, Gde1, Sfmbt2, Irs2, Slco1a4, Slc39a4, Crot, Lmo7, Mmd2, Acot3, Rtp4, Adipor2, Colq, Als2cl, Extl1,
Ifnar2, Slc22a23, Fxyd2, Slc13a5, Tspyl4, Bub1, Stac3, Clmb, Slco3a1, Trim36, Trim24, Cenpk, Slc22a5, Acsl4, Lsp1, Sik2, Ttk, Decr2, Kif22, Spink1, Tle3, Acot2, Ehhadh, Spc24, Hamp,
Aldh1b1, Ly75, Slc2a5, Miox, Coro1a, C2h4orf46, Atp8b1, Apoa4, Clic2, Acbd6, Mki67, RT1-Ba, Ccna2, Acsm2, Spc25, Slc46a1, Aurkb, Bhlhe40, Rprm, Ugt2a1, Nr3c1, Alox15, Hopx, Pdk4, Alas2,
Tnfsf13, Nr1i3, Acy3, Glyatl2, Crym, Dact2, Ca2, MUP8, Il1b, Lox, Sbspon, Acot7, Slc13a4, Ncald, Tent5c, Hdc, Orai1, Elovl5, Pttg1, Bmp8a, Decr1, Cks2, Cidea, Fnip1, E2f2,
RT1-CE5, Mid1ip1, Mapkapk2, Pklr, Ahsp, Csrp1, Apol9a, P2rx5, Cdk1, Rbm15, Aldh1a1, Ech1, Tmem86a, Il33, Olr59, Tmem144, Aurka, Tacc3, Hsdl2, Crat, Ablim3, Pex11a, Kif20a, Klf11, Bdh2,
Pak1, Prc1, Ssx2ip, Abhd2, Pla2g12a, Gpr108, Aplp1, Adam22, Hao2, Cmtm6, Obp3, Il13ra2, Pip4p2, Impa2, Nupr1, Cyp3a18, Abtb3, Tuba4a, Tkfc, Rnf144a, Racgap1, Aldh1a7, Spmip11, Rbbp8, Ect2,
S100a4, Clec9a, Vnn1, Arhgap11a, Ero1b, Osgin1, Pgrmc2, Cyp1a1, Sall1, Rcan1, Gulo, Acot4, Shcbp1, Abcg5

Gene list: 7d AM
